Organism: Homo sapiens
Source: Enrichr library HDSigDB Human 2021
Set type: gene signatures collected for Huntington's disease research
Resource: https://www.hdinhd.org/

Genes (235):
AASS, ABCB9, ABHD1, ACADVL, ACOT11, ACSBG1, ACSL3, ACSL6, ACSS1, ACSS2, ADCY2, ADD3, ADK, AGL, AGPAT3, AGPAT5, AHCYL1, AIFM2, AK3, AKT2, ALDH7A1, ALDOC, ALPK1, AMER2, AMPD3,
AMT, ARHGEF10L, ASPG, ATL2, ATOH8, B3GLCT, BAALC, BMP7, BMPR1A, BMPR1B, CA5B, CA8, CAPN2, CARMIL1, CBR3, CECR2, CHI3L1, CHRDL1, CHST11, CHST2, CKB, CLDN10, CLYBL, CMBL, CMYA5,
CNTFR, COL16A1, CRY2, CSPG5, CTH, CTNNBIP1, CYP2J2, CYP4F11, CYP4F12, CYP4F2, CYP4F3, CYP4V2, CYP7B1, DBX2, DHRS4, DHRS4L1, DHRS4L2, DHRS7, DTNA, DTX1, DZIP1L, ELMO2, ELOVL2, EPB41L5, EPHX2,
EXOC3L4, EYA1, FABP7, FAM107A, FAM161B, FAM181A, FAM184A, FAM184B, FARP1, FBRSL1, FBXO2, FGFBP3, FHIT, FMN2, FREM2, FRMPD1, FZD10, FZD5, FZD8, FZD9, GABRG1, GALNT4, GASK1A, GFAP, GLDC,
GLI2, GLUD1, GLUD2, GM2A, GPAM, GPC2, GPC6, GSTM1, GSTM5, GUCY2D, GYS1, H2BC5, HACD2, HADHB, HDAC8, HEPH, HEY1, HIF3A, HSD11B1, HSDL2, HTRA1, HYAL1, IGDCC4, IL33, ISOC2,
IVD, KCNG4, KIAA1755, KIFC1, L2HGDH, LGI4, LGR4, LPCAT3, LRIG1, LRP10, LRP4, LRRC2, LRRC8A, LSAMP, LUZP2, LXN, MAPKAPK3, MARCHF2, MFAP3L, MPV17L2, MUC1, NADK2, NAT8, NAT8B, NCAN,
NCKAP5, NIM1K, NPHS1, NTSR2, OAT, PAG1, PANTR1, PAQR7, PAQR8, PCDHGC3, PCED1B, PDGFRL, PELI2, PGM1, POC1B-GALNT4, POLR3H, PPP1R14B, PPP1R3D, PPP1R3G, PRDX6, PRKD1, PROCA1, PRXL2A, RAB34, RANBP3L,
RASA2, RB1, RBM20, RCN2, RELT, RGMA, RGS20, RLBP1, RNF180, ROM1, SCARA3, SDSL, SESN3, SKIDA1, SLC12A9, SLC13A3, SLC18B1, SLC1A4, SLC25A20, SLC25A33, SLC26A6, SLC27A1, SLC30A10, SLC36A2, SLC46A1,
SLC6A11, SLC7A11, SLITRK2, SNTA1, SPIRE1, SPRY2, SPRY4, SRC, STARD6, SYCP2, TFCP2L1, THBS4, TLCD5, TM7SF2, TMEM129, TMEM218, TMIE, TPRKB, TRPS1, TTYH1, TXNDC5, UBIAD1, UGP2, USP43, USP51,
UTP14A, UTP14C, VPS26C, WASF3, XPR1, ZDHHC18, ZMPSTE24, ZNF219, ZNF687, ZNRF3

Gene list: Astrocyte-enriched Genes PMID25700174
Study: PMID:25700174
